Gene list: BRD-K44100512_KIN001-043_HME1_24_h_3.33_um
Species: Homo sapiens
Database: Harmonizome dataset LINCS L1000 CMAP Signatures of Differentially Expressed Genes for Small Molecules
Set type: small molecule perturbation
Association: gene-small molecule associations by differential expression of gene following small molecule perturbation
Measurement: gene expression by L1000 assay

Increased expression (102):
GGT1, PTPRD, NCF2, GDF15, IER3, TFRC, RRAD, ATF3, NARS1, SLC7A1, PSAT1, CALML4, ACKR3, NTRK2, XPOT, UFM1, SHMT2, NUPR1, SNHG32, FICD, ICAM1, GRB10, DDIT3, TNFSF10, MXI1,
ATF4, HERPUD1, EGR1, GLRX, CXCL8, ASNS, CBS, FTH1, CXCL3, GOLGA4, EIF2AK3, NR4A2, NFKBIA, CARS1, ITPR3, PPP1R15A, CXCL2, SLC3A2, P4HTM, SLC2A3, FOS, PCK2, NOLC1, WARS1, ZNF91,
ASS1, SQSTM1, EIF4EBP1, PTGS2, TNFAIP3, LYN, CELF2, SLC7A11, GADD45A, ALDH2, NPIPB3, CLEC7A, VEGFA, PHGDH, SLC1A4, KLF4, RABGGTB, CD48, TNNC1, TNFRSF10B, CTH, SEL1L3, GARS1, PMAIP1, SLC38A1,
1060P11.3, IGKC, SLAMF1, EPRS1, CXCL5, RRAGD, CREB1, TARS1, TNFAIP2, NR4A1, GFPT1, YARS1, ZC3H12A, DDX21, PYCR1, FOSB, STC2, CYBB, IFRD1, CTSS, RHOBTB3, MUC16, ODC1, CEBPG, MTHFD2,
NEAT1, CCL20

Decreased expression (133):
AKAP7 ALDH1A3 ARHGAP29 ARHGEF3 ASAP2 ASPM AURKA AZGP1 BIRC5 BNIP3L C7 CA12 CAMK2N1 CAV1 CAV2 CCN2 CCNA2 CCNF CCNG2 CD99 CDCA3 CENPA CKS2 CLCA2 CLEC11A
COL1A1 COL1A2 COL4A1 COL4A2 COL4A5 COL5A2 COL6A3 CRIP2 CRYBG1 CXCL12 DCN DEFB1 DKK1 DKK3 DLGAP5 DPYD DPYSL2 DUSP6 EFHD1 EHD3 EMP1 EMP2 ENG ENPP2 EPS8
ETV1 F2R FDFT1 FKBP1A FKBP1B FLRT3 FXYD3 HMG20B HMMR HOPX HOXB7 HOXC10 HOXC6 HSPA2 HSPB1 ID4 IRS1 ITGB5 JADE2 KIF14 KIF20A KIF23 KIFBP KRT14 KRT15
KRT5 LDB2 LMNB1 LUM MALL MBNL1 MT1F MYLK NDC80 NEK2 NID1 NPTX2 NR2F2 NREP NRGN NRN1 NUSAP1 PBK PCLAF PLK1 PLS1 POLD4 POLE2 PRKACB PRSS23
PSRC1 RBX1 RGS4 RIN2 SERPINE1 SLC38A2 SMAGP SMC4 SORL1 SPARC SPC25 SPOCK1 SRPX STMN1 SYPL1 SYT1 TFPI TGFB1 TGFBR2 THBS1 TIMP3 TMEM50A TMSB15A TOP2A TPM1
TPM2 TRIB2 TTK TUBA1A TUBB WDTC1 WNT5A WWTR1
